Organism: Rattus norvegicus
Source: Enrichr library DrugMatrix
Set type: genes differentially expressed in rat or human cells and tissues after a compound
Resource: https://ntp.niehs.nih.gov/drugmatrix/

Up-regulated or higher (348):
Rpl13a, Dstn, Cops2, Rnasek, Serpina10, Slc30a9, Tmem9b, Ggh, Manf, Ccl6, Glod4, Cct2, G3bp2, Smim7, Cyp2e1, Calml4, Pitrm1, Zc3h15-ps3, Actr10, Mrps28, Umod, Retreg1, S100a9, Rbp1, Gclm,
Txn1, Btf3l4, Arl6ip5, Lyz2, Usp33, Pop5, Rpl6, Nudt4, Nnt, Fyttd1, Pfdn2, Pck1, Sub1, Rps6, Fgf9, Ephx2, Ppfibp1, Sod1, Mdh2, Col4a5, Itprid2, Polr2f, Pnrc2, Arf4, Gchfr,
Hprt1, Tceal8, Tm9sf2, Perp, Scamp1, Selenow, Eci3, Slc7a12, Galnt11, Rbis, Mrps30, Ccz1, Acaa2, St3gal6, Psma2, Rpl35a, Babam2, Rps11, Cp, Sec11c, Cycs, Fmc1, Mtarc2, Rab5if, Cyp51,
Uqcrc2, Tfam, Cox5a, Auh, Hspa5, Gk, Lamtor2, Tmlhe, Paics, Alb, RGD1564906, Cdk1, Churc1, Comt, Stt3b, Ciao2a, Arl6, Pfdn5, Mrpl27, Timm10, Plpbp, Ptcd3, Nudt7, Araf, Ndufb7,
Hsbp1, Dusp11, Tspan12, Egf, C10h5orf15, Erlin1, Tmed2, Sephs2, Rpl32, Snrpel1, Calm2, Acsl3, Mrpl18, Ces1c, As3mt, Skic8, Ndufb11, LOC494529, Nrep, Gsta3, Psmb4, Ibsp, Pgk1, Tsc22d3, Selenoh,
Sult1c2a, Cept1, Hnrnpf, Cox14, Ran, Cstb, Lyplal1, Lmbrd1, Kdelr2, Sec11a, Ndufa5, Bkgd, Stmp1, Rps20, Dnaja2, Sert1, C1galt1c1, Tram1, Vdac3, Chchd3, Cnn3, Vegfa, Rps5, Rmdn1, Fth1,
Gnpnat1, Ubl3, G6pc1, Mrpl53, Rbm39, Atp5f1a, Pdcd6ip, Mpc1, Prdx2, Aasdhppt, Defb1, Serpina3c, Pacc1, Wdr77, Zfand6, Vdac2, Nme2, Luc7l2, Ltap1, Mgp, Ddx27, Pgcka1, Hadh, Sdf4, Chordc1,
Nek7, Nae1, Snx2, Btbd1, Chrac1, Ndufs2, Zfp638, Pxmp2, Cbfb, Nfe2l2, Atp5pb, Glrx3, Acaa1b, Rpl23, Ivns1abp, Anxa1, Suclg1, Nme1, Dao, Tceal9, LOC685548, Tmed7, Tgoln2, Tbca, Fabp1,
Ugp2, Ndufs6, Lrpprc, Rnls, Hif1a, Cltrn, Uqcrh, Eif2s2, Gsta2, Timm23, Selenop, Selenof, Spp1, Mrpl41, Cyb5b, Rps8, Aldh6a1, Sdcbp, Mif, Cmpk1, Fam162a, Apcs, Gdi2, Sdhd, RGD1565157,
Plaat3, Memo1, Lactb2, Polr2g, Tmem183a, Hp, Hmgb1, Sorbs1, Ranbp9, Psat1, Acadm, Glyatl2, Bpnt1, Tomm20, Glod5, Chd1l, Rida, UGT1A6, Nit2, Ndufv2, Rfk, Hnrnpk, Stmn1, Chpt1, Adi1,
Mob4, Nt5e, Aadat, Grpel1, Marchf6, Npm1, Kmo, Psma6, Hdip1, Ankrd13c, Eef1e1, HIAT1, Atp5mf, Smim26, Clcc1, Pcbp1, Uba3, Tprkb, Rps10, Slco1a1, Rnpc3, Prdx1, Acsl4, Atp5mc1, Spp2,
Atp6v1f, Adtrp, Pgrmc1, Mtx2, Cmbl, Mtmr6, Brk1, Ppp1cb, Pnp, Gpx3, Rps3a, Bag1, Snrnp27, Hsd17b10, Rpsa, Cdc50a, Acox1, Psma5, Rreb1, C5h1orf210, Fbxo22, Mrps33, Dynll1, Nedd8, Creld2,
Ehhadh, Cacybp, Coq3, Trpm7, Rbm8a, Pdcd6, Krcc1, Tacr1, Dlat, Ldhal1, Txndc12, Bzw1, Rps19, Cs, Apoo, Cox7b, Mrpl15, Tfrc, Pon2, Vps29, Ncbp1, Gtf2h5, Eif3h, LOC690109, LOC103690178,
Ldha, Pdcd2, Rnaset2, Gstp1, Cand1, Tmem11, Tmem256, Ndfip1, Hibadh, Smndc1, Nptn, Ywhae, Ndrg1, Clta, Rab5a, Son, Chmp5, Hspe1, Rps17, Gc, Cltc, Rps7-ps20, Bbs2

Down-regulated or lower (252):
Abcc4, Abcf1, Abhd14b, Acadl, Acadvl, Acsm2, Acss2, Acy1, Add3, Adora3, Agxt2, Ak3, Akr1a1, Akr7a3, Anpep, Ap2m1, Atp1b1, Atp5f1c, Atp5f1d, Atp5mc3, Atp6v1c1, Atp6v1h, Bach1, Banf1, Bckdk,
Bsg, Btbd2, Btf3, C13h1orf115, Capn15, Cavin3, Cbx6, Cd74, Ciapin1, Cib1, Cisd3, Cmtr1, Cndp1, Cnppd1, Cnpy3, Coa5, Copb2, Cops4, Copz1, Cotl1, Cr1l, Crat, Crtap, Ctdsp1, Cuta,
Cxxc5, Cyb5a, Dcxr, Ddc, Ddx42, Decr1, Degs1, Derl1, Dhrs1, Dio1, Dnpep, Dpp4, Dpp7, Dus1l, Echs1, Eef2, Eif3g, Eif4e, Eif4g2, Eif5, Emc3, Entpd4, Eps8, Espn, Ethe1,
Eva1b, Ezr, Fbp1, Fbxo9, Flna, Fmo1, Folr1, Fuom, Furin, Fxyd2, Gars1, Glb1, Glmp, Glul, Gmfg, Gnb1, Gnptg, Golga4, Grhpr, Gstt3, Guk1, Haao, Hao2, Hcfc1r1, HIST1H4B,
Hk1, Hmga2, Hopx, Iah1, Idh3g, Igfbp2, Igfbp5, Igsf11, Inhbe, Inmt, Ip6k1, Itm2c, Kcna2, Kgd4, Khk, Krt7, Lamp1, Lamtor1, Laptm4b, Lgals3bp, Lhpp, Lrp2, Lrpap1, Ltbp4, Macrod1,
Maf, Manbal, Map2k1, Mbd3, Med25, Mesd, Mgst1, Micos10, Mpnd, Mpp1, Mpst, Mrfap1, Mrps35, Msrb1, Nat8f3, Ndufaf8, Ndufs7, Nedd4, Nherf1, Nit1, Nlgn2, Nptxr, Nudt16l1, Odc1, Osgin1,
Oxa1l, Pah, Papss1, Pbld1, Pccb, Pdzd11, Pdzk1ip1, Pecr, Pitpnb, Pkig, Pklr, Plbd2, Plekha6, Plpp3, Pnpla2, Prelid1, Prodh2, Prph, Prss8, Psmb3, Psmc4, Psmd13, Psmd2, Psmd4, Psme1,
Psme4, PTHR1, Pttg1ip, Puf60, Pyroxd2, R3hcc1, Rab11fip5, Rab29, Rbm10, Rbpms2, RGD1561181, Rnf10, Rpl12, Rpl39, Rps15, Rras2, Rrp7a, RT1-Da, Rtl8a, S100a1, Sars1, Scnm1, Sdhb, Selenbp1, Septin4,
Sf3b2, Sfr1, Sgta, Slc17a5, Slc19a1, Slc22a12, Slc22a18, Slc22a2, Slc25a45, Slc37a4, Slc38a2, Slc3a1, Slc48a1, Slc4a4, Slc6a18, Slc6a8, Slc7a7, Smpd1, Sparc, Spats2, Srrm2, Srsf5, Dst, Sumo3, Swi5,
Tagln, Taldo1, Tff3, Tgm2, Thnsl2, Tln1, Tmem50b, Tns1, Tpcn1, Trappc6a, Trim28, Tspan3, Tst, Tubb4b, Uap1l1, Ube2z, Ubqln4, Unc45a, Uso1, Vps25, Washc3, Wbp2, Wdr83os, Wwc2, Xylb,
Yipf1, Zeb1

Gene set: 6-Methoxy-2-Naphthylacetic Acid-360 mg/kg in Saline-Rat-Kidney-1d
